Silenced gene: ATP13A1
Species: Homo sapiens
Database: CM4AI KOLF21J CRISPRi Gene Perturbation Atlas, Harmonizome

Up-regulated genes (267):
AADAT, ADAMTSL5, ADIRF, AKAP11, AKNAD1, ALDH3A1, ALOX15, AMMECR1L, ANO3, ANPEP, APBB1IP, APOBEC3H, APOBEC4, ARG1, ARL8B, ASB13, ASB5, ATP6V1C2, ATP8B4, AVPR1B, BAAT, BASP1, BLOC1S5, BTAF1, C10orf90,
C16orf78, C19orf44, CA5A, CACNG4, CAPN14, CCDC66, CCDC78, CCR4, CD2AP, CD300LG, CDC37, CDH10, CDH20, CEACAM6, CES4A, CGA, CHL1, CHRD, CISH, CLCNKA, CLEC1A, CLIC6, CLRN2, COX7B2, CRACD,
CSAG2, CSDC2, CYP7B1, DEFB131B, DLK1, DOCK1, DPY19L1, DRC12, DRC3, EBF2, ERMN, ERVV-1, F2, FAM163A, FAM186A, FAM216B, FBLIM1, FCMR, FGF10, FITM1, FNDC3A, FNDC8, FOXA1, FOXD1, FRK,
FSHR, FZD5, GALNT2, GALNT5, GGN, GGT5, GH1, GIPC3, GLIPR1L2, GMPR, GNA15, GNAT2, GOLGA8T, GP1BB, GPR85, GRM6, GRPEL2, GYG2, H1-6, HAS1, HCFC1, HEPN1, HIGD1C, HK3, HP,
HS3ST6, HYAL3, IGF2BP2, IGSF22, IHO1, INSR, IRF4, ISL2, ITGAL, ITK, KCNA2, KCNH6, KCNJ4, KCNK15, KDM5B, KDSR, KIAA2013, KIF5A, KIRREL3, KLHL26, LHFPL2, LOC102724877, LOC107986837, LOC114841035, LRRK2,
LURAP1L, LY6K, LYL1, MAB21L3, MEGF10-DT, MGAT4B, MIP, MOGAT3, MOK, MOV10L1, MPRIP, MRLN, MROH5, MS4A5, MSRB1, MSX1, MUC1, MVK, MYBPHL, MYH15, MYH6, NAGA, NF2, NIBAN3, NIM1K,
NLRP1, NLRP6, NPAP1, NPIPB15, NT5C1A, NT5E, NUDT18, OR1L6, OR2B2, OR2G6, OR4M2, OR52H1, OR52N2, ORM2, OTOA, P3H4, PADI3, PANO1, PENK, PGR, PHOSPHO1, PLA2G5, PLCB4, PLEK2, PLGLB1,
PNLIPRP1, POGK, POTEI, PRDM14, PRDM16, PRELP, PRKD2, PRPH, PRPSAP1, PRSS21, PSD2, PTAR1, PTGER1, PTGER3, PTPN12, PTPRC, PTPRK, PXDC1, RAB5C, RABGAP1L, RAD51AP2, RAG1, RASL10A, RBM24, RDH12,
RDH5, RGPD4, RHOJ, RLIG1, RNASE11, RNASEL, ROR1, RTN4RL1, RUSF1, SACK1A, SCARF1, SERINC4, SERPINA12, SIGLEC11, SIM2, SLC16A2, SLC20A2, SLC22A11, SLC22A6, SLC23A1, SLC35B1, SLC35F2, SLC38A3, SLC47A2, SLCO2B1,
SND1, SOAT2, SOSTDC1, SPAG11B, SSH2, STEAP4, STMN3, STRC, STRIT1, TBATA, TBC1D16, TBXA2R, TCAP, TCEAL8, TCF19, TERB1, TGM1, TGM4, TM4SF19, TMEM121, TMEM212, TMIGD2, TMPRSS12, TNFRSF6B, TNFSF15,
TSKS, TTC16, TTC36, TXNL4A, UBA2, UNC93A, UQCRC2, URGCP, USP43, USP9X, WNT3A, YY1AP1, ZDHHC8, ZNF471, ZNF503, ZNF595, ZNF804A
